Ethinylestradiol-1480 mg/kg in Corn Oil-Rat-Liver-0.25d
Rattus norvegicus, Enrichr library DrugMatrix

Set type: genes differentially expressed in rat or human cells and tissues after a compound
Resource: https://ntp.niehs.nih.gov/drugmatrix/

Up-regulated or higher (281):
Ugt2b15, Tram1, Acaa1b, Rpl6, Emc6, Katnbl1, Urah, Tcp1, Adtrp, Eef1e1, Abcc3, Rpsa, Hnrnpk, Lrrc28, Tmed10, Rgs12, Asic3, Spon2, Rps19, Psmd6, Ugp2, Rack1, Havcr1, Psmd3, Serp1,
Inmt, Selenof, Mrfap1, Cisd1, Nifk, Acaa2, Ssr3, Ppa1, Insyn1, Aanat, Pgap6, Gnb1, Mogs, Psmd4, Ptpn7, Gem, Tprg1l, Eif4a1, Hspb8, Rbm25l1, Mrps5, Ghdc, Tsku, RGD1563521, Nomo1,
Rab6a, Tmem147, Sec22b, Slc40a1, Mat2b, Perp, Bzw1, Nudt7, Guk1, P4hb, Nr0b2, C1qbp, Nlgn2, Fbn1, Rad23b, Pgam1, Rpl39, Rpl23, Itpa, Cyp2c6, Hspa8, Rpl10, LOC686139, Npm1, P2ry1,
Slc25a30, Tmem205, Rnf139, Txn1, Mrnip, Slc3a2, Dhdds, Atp5f1a, Sstr2, Cyp7b1, Iars1, Rps3a, Fbxo28, Mrps7, Rps6, Wdr12, Manf, Rps20, Pklr, Sec11a, C1h11orf58, Hdhd2, Nudt4, Mgat2, Nptxr,
Pon1, Fasn, Popdc2, Mllt6, Akr1c14, Mal2, Pip5k1c, Cyb5a, Aurkc, Itih4, Tfam, Pnpla2, Tmed2, 2510039O18Rikl, Cds1, Sod1, Gstm1, Acox1, Mif, Atp5mc2, Plpp5, Gpha2, Avpr1a, Sds, Rpl10a,
Chst10, Bpnt1, Rps8, Magt1, Mrpl42, Prps1, Mphosph8, Dapl1, Tnfrsf9, Nsun2, Tacr1, Fam98a, Rps17, Copa, Mrpl17, Tfrc, Nus1, Rd3l, Nedd8, Sar1b, Pabir1, Pgk1, Net1, Reep6, Me1,
Orm1, Tln2, Wdr83os, Hp, Shmt2, Rbbp7, Btf3, Tubb4b, Hspa13, Acp3, Acsl4, Yrdc, Hmgn1, Dlat, Swi5, Anapc2, Pdia3, Cyp2c11, Gpcpd1, Kcna2, Fkbp11, Herpud1, Fth1, Zcchc10, Marchf6,
Spcs3, Naaa, Ppie, Acly, Afg3l2, Rrp7a, Tmem97, Osbpl9, Nnt, Myd88, Naa60, Abcd2, Gars1, Bkgd, Rpl18, Pum3, Tcaf2, Atp5mc3, Kdelr2, Akr1d1, Phb2, Hrg, Bri3, Retsat, Gsta2,
P3h1, Thap4, Irf2bpl, Rbis, Hipk3, RGD1561181, Eef1b2, Abcb10, Stbd1, Cltc, Rai14, Ptgfr, Ccdc51, Tmed9, Mgst1, Ccdc28a, Amigo2, Kti12, Ranbp1, Ran, Commd5, Pemt, Uba2, Mrps30, Insig2,
C9h2orf69, Mtch2, Psat1, Apoe, Rnps1, Cyp3a23-3a1, Rheb, RGD1564906, Vdac2, Ubqln1, Txnip, Exosc2, Ibsp, Leng9, Ubl3, Ldlr, Yipf5, Uso1, Eif2s2, Tm9sf2, Abhd14a, Srm, Acadl, Alas1, Plcd1,
Timm8a1, Cd93, Cspg5, Ssr2, Gys2, Cavin3, Trappc13, Tmem11, Hao2, Trnt1, Hmgcr, Akt1, Pitpnb, Hspe1, Glod5, Itih3, UGT1A6, Vps51, Cdo1, Vdac3, Igfbp2, Immt, Slpi, Pdk4, Cdv3l1,
Osgin1, Naxd, Gp5, Pdk3, Rps10, Ephx1

Down-regulated or lower (319):
Aadat, Abcc6, Abhd14b, Acadm, Acadvl, Acat1, Acox2, Acp2, Acsl1, Acta2, Adh1c, Adh4, Adhfe1, Adi1, Adipor2, Agpat2, Aif1, Ak3, Akr1a1, Alad, Alb, Aldh3a2, Aldh6a1, Amacr, Anapc11,
Ang, Ankrd46, Anp32a, Anpep, Aox1, Apcs, Apoa1, Apoa2, Apoa5, Apoc1, Arap1, Arhgef19, Asgr1, Asgr2, Atp5f1c, Atp5mc1, Azgp1, Baat, Bach1, Bcap31, Bckdhb, Bsg, C13h1orf115, C1qa, C1qb,
C2, C4bpa, C4bpb, C8b, C9, Ca3, Ca5a, Calm2, Carhsp1, Ccl6, Cd302, Cd74, Cdh1, Cdip1, Cebpa, Cfi, Chpt1, Cib1, Cideb, Cldn3, Clu, Comt, Cp, Cpb2, Cpq,
Cpt1a, Crym, Csad, Cstb, Ctdsp1, Cth, Ctsc, Cxcl12, Cxxc5, Cyp1a2, Cyp2a2, Cyp2c22, Cyp2e1, Cyp2f4, Cyp3a18, Cyp4f6, Cyp51, Cyp7a1, Cyp8b1, Dcxr, Ddc, Decr1, Depp1, Dgat2, Dhrs1,
Dhrs3, Dlc1, Dnajc3, Dnase1l3, Dpyd, Dpys, Dram2, Ece1, Echdc2, Echs1, Eci3, Eef2, Ei24, Enpep, Enpp2, Enpp3, Ephx2, Esd, Etfb, Ethe1, F10, Fabp1, Fabp7, Fads1, Fads2,
Fah, Fbp1, Fcgrt, Fcna, Fetub, Fgb, Fmo1, Fmo3, G0s2, Gbe1, Gc, Gchfr, Gck, Gckr, Gclm, Gda, Gjb1, Gk, Glul, Gnmt, Grhpr, Grpel1, Gstt3, Gucy1b2, Hacl1,
Hadh, Helz2, Hhex, Hmga2, Hmgcs1, Hprt1, Hsd17b10, Hsd17b2, Hsd17b6, HSD3B, Hspg2, Id3, Idi1, Isca2, Itm2c, Kank1, Khk, Pnp, Kmo, Kynu, Lamp2, Lamtor2, Lcat, Ldha, Ldhal1,
Lhfpl3, Lipc, LOC120101643, LOC679725, Lrp1, Macrod1, Map2k5, Mat1a, Mbl1, Mcee, Mgat4b, Mgmt, Mpc1, Mpp1, Mpst, Msmo1, Msrb1, Mtarc1, Mtarc2, Mvd, Ndfip1, Ndufa5, Ndufb7, Ndufs2, Nfe2l2,
Nfib, Ninj1, Nipsnap1, Nipsnap3a, Nit2, Nlrp6, Nme3, Nr1h3, Nr1h4, Nr1i2, Nrbp2, Nrep, Nsdhl, Nt5e, Oaf, Otc, Pah, Papss2, Pbld1, Pck1, Pdia5, Pecr, Pgrmc2, Pigr, Pkdcc,
Plbd2, Plg, Plpp3, Pmvk, Pnrc1, Pold4, Ppdpf, Ppp1r3c, Prdx1, Prdx4, Prkd3, Proc, Prodh1, Prodh2, Prph, Psmb3, Psme1, Pts, Pttg1ip, Pxmp2, Rab17, Rarres2, Rbp1, Rcbtb2, Rcl1,
RGD1565157, RGD1565889, Rida, Rnase4, Rnaset2, Rnf19a, Rpl12, Rpl32, Rps15, RT1-Da, Sdc2, Sdf4, Selenbp1, Selenop, Serpina10, Serpina3c, Serpina3m, Serpina3n, Serpind1, Serping1, Sigmar1, Slc10a1, Slc19a2, Slc22a18, Slc22a7,
Slc27a2, Slc37a4, Slc66a2, Slc6a13, Slco1a1, Slco2b1, Smpdl3a, Sparc, Spp2, Srd5a1, Stac3, Stat2, Stmn1, Stmp1, Sult1a1, SULT1C1, Sult1e1, Sult2a1, Tagln2, Tbca, Tm4sf4, Tmbim6, Tmed7, Tmem150a, Tmem176a,
Tmem256, Tmem53, Tmt1a, Tsc22d1, Tsen34, Tspan12, Tspan31, Tst, Tyrobp, Upb1, Uqcc2, Uqcrh, Vmp1, Vtn, Wbp1l, Wfdc2, Xirp1, Yipf1, Zfp36l1
